# CRCGN015_MCF10A_48H:F07

Organism: Homo sapiens
Source: Harmonizome dataset Carcinogenome Chemical Perturbation Carcinogenicity Signatures
Set type: small molecule perturbation
Association: gene-small molecule perturbation associations by differential expression of gene following small molecule perturbation
Measurement: gene expression by L1000 assay

hexachlorocyclopentadiene 101.47 um perturbation at 48 h in MCF10A (Carcinogenome)

Increased expression (3):
MINDY1 C2CD5 INTS6

Decreased expression (10):
- KRT14 (keratin 14)
- PSMD10 (proteasome 26S subunit, non-ATPase 10)
- RGS2 (regulator of G protein signaling 2)
- KRT7 (keratin 7)
- VIM (vimentin)
- GOLT1B (golgi transport 1B)
- LDHB (lactate dehydrogenase B)
- MT2A (metallothionein 2A)
- DUSP6 (dual specificity phosphatase 6)
- S100A8 (S100 calcium binding protein A8)
